# BRD-K19220233_JNK-9L_MCF7_3_h_1.11_um

Organism: Homo sapiens
Source: Harmonizome dataset LINCS L1000 CMAP Signatures of Differentially Expressed Genes for Small Molecules
Set type: small molecule perturbation
Association: gene-small molecule associations by differential expression of gene following small molecule perturbation
Measurement: gene expression by L1000 assay

Increased expression (37):
1060P11.3, ADD3, AGTR1, APOE, BAD, C6orf62, CDH2, CNN3, EIF5A, EPB41L2, FASN, FN1, G0S2, GLRX, HAPLN1, HGF, HLA-DPB1, IGFBP7, LEPR, LPL, ME1, NRGN, PAPSS2, PHKB, POLR2E,
PRKACB, RFX5, SCD, SERPINE1, SOD2, SRPX, STEAP1, THBS1, TPGS2, TRIM22, TSPAN8, VCAN

Decreased expression (42):
- ACTG2 (actin gamma 2, smooth muscle)
- ARID4B (AT-rich interaction domain 4B)
- B3GNT1
- CCNE2 (cyclin E2)
- CCNF (cyclin F)
- CDC25A (cell division cycle 25A)
- CDCA4 (cell division cycle associated 4)
- CEBPA (CCAAT enhancer binding protein alpha)
- CITED2 (Cbp/p300 interacting transactivator with ED-rich tail 2)
- CLU (clusterin)
- CSRP1 (cysteine and glycine rich protein 1)
- CXCL12 (C-X-C motif chemokine ligand 12)
- FZD7 (frizzled class receptor 7)
- IER2 (immediate early response 2)
- IGL (immunoglobulin lambda locus)
- INAVA (innate immunity activator)
- KLF11 (KLF transcription factor 11)
- MGP (matrix Gla protein)
- NCK1 (NCK adaptor protein 1)
- NFIL3 (nuclear factor, interleukin 3 regulated)
- PLAC8 (placenta associated 8)
- PURA (purine rich element binding protein A)
- RPP38 (ribonuclease P/MRP subunit p38)
- S100A8 (S100 calcium binding protein A8)
- S100A9 (S100 calcium binding protein A9)
- SCGB2A2 (secretoglobin family 2A member 2)
- SDC1 (syndecan 1)
- SESN1 (sestrin 1)
- SLC20A1 (solute carrier family 20 member 1)
- SLC24A3 (solute carrier family 24 member 3)
- SLC30A1 (solute carrier family 30 member 1)
- SLC5A3 (solute carrier family 5 member 3)
- SYNM (synemin)
- TAGLN (transgelin)
- TFAP2A (transcription factor AP-2 alpha)
- TFAP2C (transcription factor AP-2 gamma)
- TGFBR3 (transforming growth factor beta receptor 3)
- TIPARP (TCDD inducible poly(ADP-ribose) polymerase)
- TRIM29 (tripartite motif containing 29)
- TSC22D2 (TSC22 domain family member 2)
- TXNIP (thioredoxin interacting protein)
- USP1 (ubiquitin specific peptidase 1)
